Gene set: OSMR
Species: Homo sapiens
Database: Harmonizome dataset LINCS L1000 CMAP CRISPR Knockout Consensus Signatures
Description: oncostatin M receptor. This gene encodes a member of the type I cytokine receptor family. The encoded protein heterodimerizes with interleukin 6 signal transducer to form the type II oncostatin M receptor and with interleukin 31 receptor A to form the interleukin 31 receptor, and thus transduces oncostatin M and interleukin 31 induced signaling events. Mutations in this gene have been associated with familial primary localized cutaneous amyloidosis. Alternatively spliced transcript variants encoding different isoforms have been found for this gene. [provided by RefSeq, Dec 2009] (NCBI Entrez Gene Database, 9180)
Link: https://ncbi.nlm.nih.gov/gene/9180
Set type: gene perturbation
Association: gene-gene associations by differential expression of gene A following perturbation of gene B
Measurement: gene expression by L1000 assay

Increased expression (248):
XIC, HOPX, GSTM3, GULP1, FLRT3, GNAS, MBOAT7, SLC38A1, CDCA4, PDGFC, PAK1, KIF2C, S100A2, HS2ST1, MN1, BTG3, FN1, ZNF185, SPRR1B, IMPA2, ABHD4, DNAJA3, FLNA, MIR22HG, SIK1,
TXNDC9, VCAN, MCL1, PKP1, MPO, SPOCK1, ITGA3, TFPI2, LMO3, PTPN13, SFTPB, CNIH4, KRT6A, OSBPL10, RDH11, TPD52L2, ZNF512B, RHCG, SHROOM2, SPRR3, MTF2, AHNAK2, SERPINB2, APLP2, HLA-DRA,
CIT, PLCB1, DNAJC12, FZD6, AMIGO2, MAGEA3, NPTX2, COPS7A, PLAU, SFTPC, GUSBP3, RANBP9, SFTPA2, TNFRSF10B, CLEC11A, GBP2, CDH13, MAFB, CAV2, BLNK, PRDX2, SFTPD, CITED2, SGK1, WWC2,
FKBP14, LOXL2, U2AF1, SCNN1A, COL4A5, CYP4B1, PLAT, CPE, GPX3, TFPI, RGS13, KRT6B, TMEM100, MMP16, PTGER3, QPCT, IL1B, CYRIA, NCK1, CCND2, PRNP, DLD, GNAO1, CLTB, SPINK1,
ECM1, MOK, WDR26, NVL, KLF10, SIRPA, HLA-DRB1, CPA3, PIEZO1, SUSD5, TPSAB1, SERPINA1, L3MBTL1, CXADR, GALNT14, TSPYL4, CDC7, NPTX1, AP1S2, SELENOP, CTSE, KDM6A, DYNLL1, LAMB3, MICALL1,
CNOT8, ZMAT3, ZFP36L1, TACSTD2, TAOK1, STXBP1, SLC35A3, NRGN, PAWR, SIRT3, DCK, BCL6, FRY, SRCAP, CARHSP1, PCMTD2, TMX4, HBEGF, KRT17, GPR87, NPIPB3, COL4A6, CTSV, ASF1A, RC3H2,
FGFBP1, ARG2, SPRR1A, BNIP3, CSGALNACT2, NFATC3, RAB11FIP2, CREB3L2, LYPD1, DSTN, NEAT1, TUFT1, CLIP1, NOTCH2, PID1, TBL1XR1, SLCO4A1, ZEB2, DLST, DEGS1, CTBS, MSL1, PKD2, MAGEA12, RAD23B,
ELK3, CSNK2A1, RAMP1, IL1RN, SLC4A1, AQP3, SPART, GORASP2, NPTN, EHD3, GLIPR1, TSPYL1, FGG, SDC4, ADARB1, PPL, PHACTR2, STRN3, CD9, PIP5K1A, PPP1R12A, DR1, SPARC, DIAPH1, PPP3CA,
SLC19A2, HSPA13, S100A8, CCNG2, PIGK, TWSG1, HLA-DPA1, TOP1, DOCK4, HSP90AB1, HEATR1, COMT, PFKM, UBE2E1, SAMD4A, DUSP2, HELZ, PPP1R3C, ATP5PF, WASF1, RPRD1A, RCOR1, DUSP7, CRELD2, EGR1,
RHBDF1, MTMR11, HSPA8, SPTSSA, RNF11, FAM13B, GJA1, AHSP, MAVS, CEACAM6, DDX3X, MAP1LC3B, PTBP2, TMPRSS11D, RWDD2A, PCP4, TTPAL, TOB1, LMO2, COL5A2, KCNJ15, ADIPOR2, MYBL1

Decreased expression (250):
LTF, SCGB1D2, FCGBP, SCGB2A1, LGR5, CYBA, IGFBP2, LCN2, FIS1, IFI6, BHLHE41, PLAAT3, PLAAT4, PIP, NID2, SOX9, STMN2, IKZF1, ASRGL1, AMDHD2, TFF3, SCGB2A2, H1-2, TPPP3, MYB,
RPS4Y1, ASS1, CHI3L1, CRIP1, AZGP1, KRT19, CLU, GABRP, IGFBP4, ZIC1, RTN2, MTUS1, CHP1, CEACAM1, TDO2, INSM1, APOC2, KRT23, TFF1, ALDH3A1, CXCL12, HMGCS1, PRR7, MAN1C1, SLC67A1,
KLK6, SFRP4, CFH, ISG15, SLC4A4, GPX2, XAF1, EPHX1, ABCG2, KCNJ2, NTRK2, TNFSF10, AUTS2, CASP10, SLC1A3, AKR7A2, MLPH, IFI27, CHI3L2, IQGAP2, RARRES1, ALDH1A1, FTH1, PROM1, PMP22,
JUND, RGS10, CFB, BIN1, SHTN1, LGALS4, CA12, COL1A2, NRCAM, CPM, SHOX2, TCIRG1, CXCL5, UCP2, KLF2, CRABP1, TSPAN8, LGALS13, DCN, VAV3, DEPTOR, MUC5B, LUM, COL3A1, HSPA2,
FAM171A1, SLC5A6, P2RX5, LGALS3BP, NINJ2, GIMAP6, PIR, LGALS9, F12, AGR2, SNCAIP, AKR7A3, SLA, ZNF423, KDM5D, BBOX1, CCDC85B, CLDN3, USP48, EIF1AY, APOD, DIPK1A, MDK, MAOB, OLFM4,
PCK1, COL6A3, GMPR, DHDDS, SAMSN1, GAL, DDX3Y, FCER1G, SIX3, AGTR1, ADD3, PTP4A2, AKAP12, MINK1, MBL2, HSD17B11, OAT, SNAP25, REX1BD, TPM4, NNMT, SIGIRR, IFI35, SMYD2, AGT,
PYCARD, GOLGA8H, CHD7, CDC16, ABCA8, F3, GPX4, SLC46A3, EPCAM, RGS16, GOLM1, VTCN1, ABLIM1, APOC1, LRRN3, PLA2G2A, LGMN, TIMP4, RUNX3, PDLIM3, AK1, ABHD11, FXR1, HEY1, EPHX2,
PTGER4, MLF1, PADI2, CD248, CLDN4, ELAPOR1, CAPG, LYN, LHPP, RET, PMP2, MX1, HLA-DQA1, SPA17, PDZRN3, HMGB2, LY6E, TMOD1, GALNT10, ACSL5, NUSAP1, ARID4A, SMYD3, HERC6, ALDH2,
SNAI2, MFAP2, IL7, HCLS1, OPHN1, C3, HERC5, C3AR1, FMO3, GPR37, GFAP, DCLK1, SELENOW, WFDC2, CYP1B1, NEFH, NBL1, ADH1C, BATF3, GSDMB, SLN, MYBPC1, LEF1, TMPRSS4, MAPT,
ZEB1, SCD5, CEMIP, LCP2, PLK2, PDCD4, NDRG2, ITGB4, PCK2, PUF60, XCL1, RESF1, STK10, DPP4, SH3BP4, SLC7A11, PAMR1, TMSB15A, RSAD2, TARP, TBC1D9, CDKN2A, PALMD, LEPR, FOXJ1
